# CPC014 VCAP 6H-ei-228-10.0

Organism: Homo sapiens
Source: Enrichr library LINCS L1000 Chem Pert
Set type: genes differentially expressed after treatment with a drug or compound
Resource: https://clue.io/

Up-regulated or higher (21):
- ABLIM1 (actin binding LIM protein 1)
- ADCY2 (adenylate cyclase 2)
- AKT1 (AKT serine/threonine kinase 1)
- ANXA11 (annexin A11)
- APEH (acylaminoacyl-peptide hydrolase)
- ARID5B (AT-rich interaction domain 5B)
- ASRGL1 (asparaginase and isoaspartyl peptidase 1)
- ATXN10 (ataxin 10)
- CDC45 (cell division cycle 45)
- CDHR1 (cadherin related family member 1)
- CENPS (centromere protein S)
- CYLD (CYLD lysine 63 deubiquitinase)
- CYP2A7 (cytochrome P450 family 2 subfamily A member 7)
- ERLIN1 (ER lipid raft associated 1)
- FEZ2 (fasciculation and elongation protein zeta 2)
- GCAT (glycine C-acetyltransferase)
- HCG4B (HLA complex group 4B)
- LHCGR (luteinizing hormone/choriogonadotropin receptor)
- MAN2B1 (mannosidase alpha class 2B member 1)
- SYK (spleen associated tyrosine kinase)
- XBP1 (X-box binding protein 1)

Down-regulated or lower (17):
- APMAP (adipocyte plasma membrane associated protein)
- HTR2C (5-hydroxytryptamine receptor 2C)
- IL1R1 (interleukin 1 receptor type 1)
- EFHD1 (EF-hand domain family member D1)
- FKBP1A (FKBP prolyl isomerase 1A)
- CCL5 (C-C motif chemokine ligand 5)
- NRIP3 (nuclear receptor interacting protein 3)
- EHMT1 (euchromatic histone lysine methyltransferase 1)
- BICD2 (BICD cargo adaptor 2)
- IMPDH1 (inosine monophosphate dehydrogenase 1)
- DTX2 (deltex E3 ubiquitin ligase 2)
- PPP1R14B (protein phosphatase 1 regulatory inhibitor subunit 14B)
- SMYD3 (SET and MYND domain containing 3)
- NOX1 (NADPH oxidase 1)
- MARF1 (meiosis regulator and mRNA stability factor 1)
- PRAMEF11 (PRAME family member 11)
- HTR3A (5-hydroxytryptamine receptor 3A)
